# SHOC2

Organism: Homo sapiens
Source: Harmonizome dataset CM4AI KOLF21J CRISPRi Gene Perturbation Atlas
Set type: gene perturbation
Association: gene-gene perturbation associations by differential expression of gene A following perturbation of gene B
Measurement: gene expression by RNA-seq

soc-2 suppressor of clear homolog (C. elegans). This gene encodes a protein that consists almost entirely of leucine-rich repeats, a domain implicated in protein-protein interactions. The protein may function as a scaffold linking RAS to downstream signal transducers in the RAS/ERK MAP kinase signaling cascade. Mutations in this gene have been associated with Noonan-like syndrome with loose anagen hair. [provided by RefSeq, May 2010] (NCBI Entrez Gene Database, 8036)

Increased expression (239):
IL15RA, SPAM1, ADAM32, CELF3, TMEM176B, TEX13B, MUC1, TMEM151A, HES7, PNMA5, UPB1, CASP5, ROBO4, SLC26A4, OR2A1, ELAVL4, ERAS, OVGP1, PLVAP, TSSK6, MYT1L, RCOR1, CD7, ALB, SLC26A7,
TBX15, FCGBP, GLRA3, KCNE1, TTLL8, TTLL9, CBY3, C8orf74, SHE, NT5E, BMP5, HMX2, C2orf78, GUCY2D, OXTR, LRRC56, ARHGAP36, COL16A1, NOL3, MSC, TNC, FCRL5, MYOM2, PECAM1, ARSA,
SFTPB, CSNK2A3, PRB2, SMIM39, MARCHF10, HJV, MISP3, PNMA8B, GOLGA6L7, KY, PNLIPRP1, RHCE, FMO1, GIPR, TRIM31, KASH5, TEKTIP1, CIMIP4, STRIT1, CIMAP1B, NPIPA6, ACP7, OR52P1, MINDY4B, TMEM272,
DNAAF6, GSTT4, DEFB131B, OR1C1, ASB4, MIA, LEF1, DMBX1, C1orf162, TACSTD2, CACNA1S, FAM43A, CLDN5, CFAP99, IFIT2, RHOXF2, SLC12A1, FOXI2, TSPAN1, GATA3, UGT2A1, LTF, DLK1, SOAT2, IL16,
ARHGAP15, PLB1, GSC, CCR9, PRB3, SLC7A9, RAD21L1, DNAH12, KLHL6, S100A14, NUTM1, GCOM1, NOX3, TMEM61, TMEM204, PAGE4, CLIC2, KRTAP5-11, CCDC152, TOPAZ1, PRSS53, PDCD1, SERPIND1, CPZ, BMX,
TTBK1, APOB, PCDHGB5, PCDHGB1, SNX31, FIBIN, ROPN1L, PSG7, CLEC1A, HMGB4, SLC25A31, ERVV-1, OR8J1, ESPNL, RSPH9, C22orf31, BHLHA15, HSD11B1, SDR42E2, PENK, VWA7, TIPE2, RAB40AL, PCDHA11, TTC16,
ITGAL, ABCB1, TH, COL9A2, NT5C1B, ITGAM, APOA5, GCM1, ITPKA, ARGFX, ITPKC, GPRC5A, MMP12, SLC51B, RTN4RL1, ANXA8, TRAF3, OR5A2, GRAPL, DNAJB7, TMEM45B, LY6G5C, RASGRF1, GLT6D1, TBC1D26,
LPAR5, CROCC2, PLXNA4, APOA1, AMIGO3, NUTM2G, NFE2, OR52A5, GLB1L, FAM161B, THEMIS, OXER1, GLS2, SLC6A11, ARL6IP1, IL23A, CRIPTO3, INSYN2B, IL6R, POLR1E, PLN, CLTCL1, CCN1, ANKFN1, KCNC2,
SLC39A13, E2F1, LMNB2, DDX6, BTK, RNF216, NT5C3B, HAX1, TGIF1, SLC4A9, TRAPPC3, SUGP2, FZD2, PDE5A, HEATR4, ABTB3, KIF3A, GPR18, ZBTB24, SCAMP1, PPP6R3, CACHD1, NCAPD2, NUP85, FAAP100,
MYCL, PRKCD, HIGD2A, DENND1A, SLC44A2, RPS11, CFD, MFHAS1, FAM53C, EIF4H, KLHL36, TIA1, TWNK, CCPG1

Decreased expression (126):
- PRSS35 (serine protease 35)
- LRRTM1 (leucine rich repeat transmembrane neuronal 1)
- CYP4Z1 (cytochrome P450 family 4 subfamily Z member 1)
- TIMP4 (TIMP metallopeptidase inhibitor 4)
- ABCC6 (ATP binding cassette subfamily C member 6)
- TMEM144 (transmembrane protein 144)
- FRS3 (fibroblast growth factor receptor substrate 3)
- KPNA7 (karyopherin subunit alpha 7)
- TAS2R30 (taste 2 receptor member 30)
- GNG3 (G protein subunit gamma 3)
- OR3A2 (olfactory receptor family 3 subfamily A member 2)
- DCDC2 (doublecortin domain containing 2)
- SKAP1 (src kinase associated phosphoprotein 1)
- DNAI2 (dynein axonemal intermediate chain 2)
- LONP2 (lon peptidase 2, peroxisomal)
- FOXJ1 (forkhead box J1)
- LRRIQ4 (leucine rich repeats and IQ motif containing 4)
- RET (ret proto-oncogene)
- FBXO3 (F-box protein 3)
- ENGASE (endo-beta-N-acetylglucosaminidase)
- OLFM3 (olfactomedin 3)
- PBX3 (PBX homeobox 3)
- SLC22A4 (solute carrier family 22 member 4)
- SSH1 (slingshot protein phosphatase 1)
- GALC (galactosylceramidase)
- IFI27 (interferon alpha inducible protein 27)
- IL17D (interleukin 17D)
- EFEMP2 (EGF-like fibulin extracellular matrix protein 2)
- PRMT7 (protein arginine methyltransferase 7)
- MAP3K4-AS1 (MAP3K4 antisense RNA 1)
- CCL28 (C-C motif chemokine ligand 28)
- STARD8 (StAR related lipid transfer domain containing 8)
- CSAG3 (CSAG family member 3)
- DENND1C (DENN domain containing 1C)
- TFF3 (trefoil factor 3)
- TTC21B (tetratricopeptide repeat domain 21B)
- BBOX1 (gamma-butyrobetaine hydroxylase 1)
- VWF (von Willebrand factor)
- FDXACB1 (ferredoxin-fold anticodon binding domain containing 1)
- UCMA (upper zone of growth plate and cartilage matrix associated)
- ADCY6 (adenylate cyclase 6)
- DUSP29 (dual specificity phosphatase 29)
- SBSPON (somatomedin B and thrombospondin type 1 domain containing)
- RASGRP3 (RAS guanyl releasing protein 3)
- PCDHGB7 (protocadherin gamma subfamily B, 7)
- TAGLN3 (transgelin 3)
- ZNF540 (zinc finger protein 540)
- TMEM233 (transmembrane protein 233)
- CXCL14 (C-X-C motif chemokine ligand 14)
- MPZL2 (myelin protein zero like 2)
- GANC (glucosidase alpha, neutral C)
- MBD5 (methyl-CpG binding domain protein 5)
- TFPI (tissue factor pathway inhibitor)
- NAP1L4 (nucleosome assembly protein 1 like 4)
- NPM1 (nucleophosmin 1)
- EPB41L2 (erythrocyte membrane protein band 4.1 like 2)
- APBB1 (amyloid beta precursor protein binding family B member 1)
- OBSL1 (obscurin like cytoskeletal adaptor 1)
- PEX11B (peroxisomal biogenesis factor 11 beta)
- EVA1B (eva-1 homolog B)
- AGA (aspartylglucosaminidase)
- ATXN2 (ataxin 2)
- SELENOI (selenoprotein I)
- SIAE (sialic acid acetylesterase)
- LSM11 (LSM11, U7 small nuclear RNA associated)
- RSPH14 (radial spoke head 14 homolog)
- TMEM200B (transmembrane protein 200B)
- KHDRBS2 (KH RNA binding domain containing, signal transduction associated 2)
- NUDT10 (nudix hydrolase 10)
- TOMM7 (translocase of outer mitochondrial membrane 7)
- ZNF669 (zinc finger protein 669)
- GOLPH3L (golgi phosphoprotein 3 like)
- CEBPZOS (CEBPZ opposite strand)
- BNC2 (basonuclin zinc finger protein 2)
- DDX24 (DEAD-box helicase 24)
- SHOC2 (SHOC2 leucine rich repeat scaffold protein)
- CPT1A (carnitine palmitoyltransferase 1A)
- CAPRIN1 (cell cycle associated protein 1)
- NEDD1 (NEDD1 gamma-tubulin ring complex targeting factor)
- CDKL2 (cyclin dependent kinase like 2)
- DR1 (down-regulator of transcription 1)
- CIT (citron rho-interacting serine/threonine kinase)
- ANAPC10 (anaphase promoting complex subunit 10)
- ATG9A (autophagy related 9A)
- TUT4 (terminal uridylyl transferase 4)
- SPRYD4 (SPRY domain containing 4)
- ASIP (agouti signaling protein)
- NIN (ninein)
- COMTD1 (catechol-O-methyltransferase domain containing 1)
- ANXA5 (annexin A5)
- NFATC1 (nuclear factor of activated T cells 1)
- ACADSB (acyl-CoA dehydrogenase short/branched chain)
- ZNF718 (zinc finger protein 718)
- NUDT13 (nudix hydrolase 13)
- SMPDL3B (sphingomyelin phosphodiesterase acid like 3B)
- NR5A2 (nuclear receptor subfamily 5 group A member 2)
- PAAF1 (proteasomal ATPase associated factor 1)
- RPL39 (ribosomal protein L39)
- MTUS1 (microtubule associated scaffold protein 1)
- FADD (Fas associated via death domain)
- ADGRB1 (adhesion G protein-coupled receptor B1)
- EDNRB (endothelin receptor type B)
- CEP20 (centrosomal protein 20)
- PARP6 (poly(ADP-ribose) polymerase family member 6)
- MORN3 (MORN repeat containing 3)
- MTCH2 (mitochondrial carrier 2)
- TMEM183A (transmembrane protein 183A)
- ZC3H13 (zinc finger CCCH-type containing 13)
- ZNF528 (zinc finger protein 528)
- EFNB1 (ephrin B1)
- HDDC3 (HD domain containing 3)
- ONECUT1 (one cut homeobox 1)
- ST6GAL1 (ST6 beta-galactoside alpha-2,6-sialyltransferase 1)
- CNNM3 (cyclin and CBS domain divalent metal cation transport mediator 3)
- CIB2 (calcium and integrin binding family member 2)
- COA5 (cytochrome c oxidase assembly factor 5)
- RAB2A (RAB2A, member RAS oncogene family)
- CALML4 (calmodulin like 4)
- MID1 (midline 1)
- ITPR2 (inositol 1,4,5-trisphosphate receptor type 2)
- BAG2 (BAG cochaperone 2)
- TTPAL (alpha tocopherol transfer protein like)
- TCF7L1 (transcription factor 7 like 1)
- RBBP8 (RB binding protein 8, endonuclease)
- OTUD6B (OTU deubiquitinase 6B)
- ANKRD36B (ankyrin repeat domain 36B)
